# CPC012 PC3 24H-BRD-K03736784-10.0

Organism: Homo sapiens
Source: Enrichr library LINCS L1000 Chem Pert
Set type: genes differentially expressed after treatment with a drug or compound
Resource: https://clue.io/

Up-regulated or higher (49):
CYP2R1, PKP3, FKBP4, P4HTM, DRAM1, RNF34, PROM1, RAD50, ITGB3BP, SPACA9, HADHA, GAPDH, INVS, PTK2B, HLTF, UBQLN2, ERAP1, BAP1, CRISP1, LOXL1, TGM2, CDHR1, ANGEL2, DNAI2, COPS8,
ANP32A, POLD4, DICER1, AASS, SMC1A, TBXA2R, ANXA11, CASP1, FOXC2, ADCY2, PRKCI, DYNC1LI1, CYB5B, ASIC2, APOE, ABCF2, ACAA2, PTPRJ, TM2D3, GOLGA1, ITPR3, OAT, ERLIN1, HNF4G

Down-regulated or lower (59):
AASDHPPT ABHD5 ADAM20 AKT1 ANXA2P3 ARHGAP33 ARHGAP35 ARID4B ASAP3 ASMT ATF1 ATXN7L1 AURKA CALM1 CD209 CD40 CD55 CDKN2D CNOT4 CNOT7 CNOT8 COX7B CRB1 CYP2A7P1 DVL2
ELF4 ETF1 FBXO11 GABPB1-IT1 GGA3 GNAS GPR161 HBB HDGFL3 HFE ID2 IFT81 IKBKB KCNK15 KEAP1 KYAT3 MTCL1 NUP133 PPIA PSMG1 SKP1 SRC TERF2IP TGFBR2 TP53BP2
TRAPPC6A TRIM2 ZNF783 ZNF79 ZNF862 ZNF91 ZNHIT2 ZNHIT3 ZNHIT6
